LJP008 A549 24H-I-BET151-3.33
Homo sapiens, Enrichr library LINCS L1000 Chem Pert

Set type: genes differentially expressed after treatment with a drug or compound
Resource: https://clue.io/

Up-regulated or higher (43):
- H2BC9 (H2B clustered histone 9)
- MAN1A1 (mannosidase alpha class 1A member 1)
- H2BC12L (H2B clustered histone 12 like)
- H1-2 (H1.2 linker histone, cluster member)
- SLC25A4 (solute carrier family 25 member 4)
- BLNK (B cell linker)
- CCDC85B (coiled-coil domain containing 85B)
- IL13RA2 (interleukin 13 receptor subunit alpha 2)
- H2AC8 (H2A clustered histone 8)
- SLC19A2 (solute carrier family 19 member 2)
- AKR7A2 (aldo-keto reductase family 7 member A2)
- ARG2 (arginase 2)
- POLG2 (DNA polymerase gamma 2, accessory subunit)
- H2AC25 (H2A clustered histone 25)
- CREG1 (cellular repressor of E1A stimulated genes 1)
- PEG3 (paternally expressed 3)
- CIRBP (cold inducible RNA binding protein)
- H2AC6 (H2A clustered histone 6)
- TFRC (transferrin receptor)
- H2BC7 (H2B clustered histone 7)
- H2BC6 (H2B clustered histone 6)
- CTNNAL1 (catenin alpha like 1)
- TPST2 (tyrosylprotein sulfotransferase 2)
- KDM3A (lysine demethylase 3A)
- EZR (ezrin)
- DUSP14 (dual specificity phosphatase 14)
- NDRG1 (N-myc downstream regulated 1)
- ODC1 (ornithine decarboxylase 1)
- CXADR (CXADR cell adhesion molecule)
- H3C10 (H3 clustered histone 10)
- RAB4A (RAB4A, member RAS oncogene family)
- NXN (nucleoredoxin)
- PAPSS1 (3'-phosphoadenosine 5'-phosphosulfate synthase 1)
- TCL1A (TCL1 family AKT coactivator A)
- H2BC12 (H2B clustered histone 12)
- AMFR (autocrine motility factor receptor)
- H2BC8 (H2B clustered histone 8)
- PBX3 (PBX homeobox 3)
- IMPDH2 (inosine monophosphate dehydrogenase 2)
- H2BC4 (H2B clustered histone 4)
- MMP12 (matrix metallopeptidase 12)
- NDNF (neuron derived neurotrophic factor)
- PEX6 (peroxisomal biogenesis factor 6)

Down-regulated or lower (109):
- LOX (lysyl oxidase)
- FHL2 (four and a half LIM domains 2)
- APOBEC3B (apolipoprotein B mRNA editing enzyme catalytic subunit 3B)
- TRAC (T cell receptor alpha constant)
- PTGS2 (prostaglandin-endoperoxide synthase 2)
- CXCL8 (C-X-C motif chemokine ligand 8)
- HOPX (HOP homeobox)
- VAV3 (vav guanine nucleotide exchange factor 3)
- CCL2 (C-C motif chemokine ligand 2)
- TRBC1 (T cell receptor beta constant 1)
- PYCR1 (pyrroline-5-carboxylate reductase 1)
- GUCY1B1 (guanylate cyclase 1 soluble subunit beta 1)
- SNAP25 (synaptosome associated protein 25)
- LPAR1 (lysophosphatidic acid receptor 1)
- NRP1 (neuropilin 1)
- IGFBP3 (insulin like growth factor binding protein 3)
- AMACR (alpha-methylacyl-CoA racemase)
- MFAP2 (microfibril associated protein 2)
- APOL1 (apolipoprotein L1)
- TNFAIP2 (TNF alpha induced protein 2)
- ANGPT1 (angiopoietin 1)
- NTRK2 (neurotrophic receptor tyrosine kinase 2)
- COL4A2 (collagen type IV alpha 2 chain)
- DEFB1 (defensin beta 1)
- LY6E (lymphocyte antigen 6 family member E)
- RASGRP1 (RAS guanyl releasing protein 1)
- BAD (BCL2 associated agonist of cell death)
- MGLL (monoglyceride lipase)
- HOXA10 (homeobox A10)
- SPART (spartin)
- VCAN (versican)
- CRIM1 (cysteine rich transmembrane BMP regulator 1)
- CRYZ (crystallin zeta)
- TFPI (tissue factor pathway inhibitor)
- CFLAR (CASP8 and FADD like apoptosis regulator)
- GGH (gamma-glutamyl hydrolase)
- HOXB7 (homeobox B7)
- ALDH3A1 (aldehyde dehydrogenase 3 family member A1)
- DKK1 (dickkopf Wnt signaling pathway inhibitor 1)
- HOXA5 (homeobox A5)
- F2RL1 (F2R like trypsin receptor 1)
- PLAAT4 (phospholipase A and acyltransferase 4)
- RNASE4 (ribonuclease A family member 4)
- UPK1B (uroplakin 1B)
- PON2 (paraoxonase 2)
- GUCY1A1 (guanylate cyclase 1 soluble subunit alpha 1)
- DCLK1 (doublecortin like kinase 1)
- PLPP2 (phospholipid phosphatase 2)
- SERPINA1 (serpin family A member 1)
- TNFAIP8 (TNF alpha induced protein 8)
- C5 (complement C5)
- SLC4A4 (solute carrier family 4 member 4)
- MAFB (MAF bZIP transcription factor B)
- GNG11 (G protein subunit gamma 11)
- FGG (fibrinogen gamma chain)
- PRSS23 (serine protease 23)
- FGB (fibrinogen beta chain)
- ELF3 (E74 like ETS transcription factor 3)
- SPATS2L (spermatogenesis associated serine rich 2 like)
- EDN1 (endothelin 1)
- TFPI2 (tissue factor pathway inhibitor 2)
- EMP3 (epithelial membrane protein 3 (MAM blood group))
- KCNJ16 (potassium inwardly rectifying channel subfamily J member 16)
- ARL4C (ARF like GTPase 4C)
- BAMBI (BMP and activin membrane bound inhibitor)
- PTPRN2 (protein tyrosine phosphatase receptor type N2)
- SPP1 (secreted phosphoprotein 1)
- HPGD (15-hydroxyprostaglandin dehydrogenase)
- GPR171 (G protein-coupled receptor 171)
- PIP (prolactin induced protein)
- CEACAM6 (CEA cell adhesion molecule 6)
- TNFAIP6 (TNF alpha induced protein 6)
- VCAM1 (vascular cell adhesion molecule 1)
- PNMA2 (PNMA family member 2)
- SLC7A11 (solute carrier family 7 member 11)
- IL32 (interleukin 32)
- BICC1 (BicC family RNA binding protein 1)
- RAP1GAP (RAP1 GTPase activating protein)
- CXCL5 (C-X-C motif chemokine ligand 5)
- TGFBI (transforming growth factor beta induced)
- HAVCR1 (hepatitis A virus cellular receptor 1)
- SPRY2 (sprouty RTK signaling antagonist 2)
- FXYD2 (FXYD domain containing ion transport regulator 2)
- HMGCS1 (3-hydroxy-3-methylglutaryl-CoA synthase 1)
- PPARG (peroxisome proliferator activated receptor gamma)
- AKR1C2 (aldo-keto reductase family 1 member C2)
- SLC7A7 (solute carrier family 7 member 7)
- LGR4 (leucine rich repeat containing G protein-coupled receptor 4)
- RBP4 (retinol binding protein 4)
- S100A11 (S100 calcium binding protein A11)
- ZMYND8 (zinc finger MYND-type containing 8)
- CP (ceruloplasmin)
- TCIM (transcriptional and immune response regulator)
- SLC35G2 (solute carrier family 35 member G2)
- TPM1 (tropomyosin 1)
- FXYD5 (FXYD domain containing ion transport regulator 5)
- PAFAH1B3 (platelet activating factor acetylhydrolase 1b catalytic subunit 3)
- RGS2 (regulator of G protein signaling 2)
- GLRX (glutaredoxin)
- AKR1C1 (aldo-keto reductase family 1 member C1)
- TM4SF1 (transmembrane 4 L six family member 1)
- CA12 (carbonic anhydrase 12)
- RBPMS (RNA binding protein, mRNA processing factor)
- MANSC1 (MANSC domain containing 1)
- MLPH (melanophilin)
- HMOX1 (heme oxygenase 1)
- CYP4F3 (cytochrome P450 family 4 subfamily F member 3)
- CXCL14 (C-X-C motif chemokine ligand 14)
- QPRT (quinolinate phosphoribosyltransferase)
